# Increased resistance to virus in HuH-7, Virus: SARS-CoV-2 (Severe acute respiratory syndrome coronavirus 2) 0.1 MOI

Organism: Homo sapiens
Source: BioGRID ORCS
Library: Brunello (human) (CRISPRn, knockout, Cas9)
Format: Pool, positive selection
Genes scored: 18227
Analysis: Log2 Fold Change (L2FC)
Hit criterion: Score.1 (Log2FC) > 1.0
Study: Baggen J (2021), PMID 33686287

The low stringency screen involved infecting cells to identify pro-viral host genes that confer resistance under mild selection when knocked out. These are indicated by a positive score for enrichment with a Log2FC >= 1.0.  Genes having a Log2FC >= 0.5 in the uninfected control screen were removed from the list.  (Supplementary Table 11)

Hits (378):
AHCYL1, KRT19, GLUD1, DTD1, PTDSS1, OSBPL9, HROB, CCZ1B, SALL2, EXT1, CDC50A, CEP350, CPLANE2, RPL19, MAPKAPK3, ITGB6, PTPN23, LINC03043, ZBTB32, MTRNR2L9, DNM2, SHTN1, LRRC71, PHIP, PMPCA,
CAMLG, PIK3C3, THBS4, BBOF1, SERPINA11, NR2F6, BAP1, TMEM41B, FGB, MAPK4, POP1, PINK1, DSTYK, CAPSL, PSMB7, TFG, CYYR1, TAF1B, SLC22A2, ARPC4, PTGES3L, AOC3, OSBPL8, TMEM160, EIF1AX,
ACVR1B, CDC16, EGF, MKRN3, KCNMB4, ZNF276, GAGE2B, SST, CCL27, CDH15, SYT1, RPL35, CDKN2C, CLTC, GADD45A, POU2F2, LINC02751, SLC33A1, ZNF521, SLC4A4, NPC1, TM4SF5, IRX3, RAE1, HSPA2,
MEFV, EFR3A, TMEM165, SPOUT1, ZNF534, CAPN3, PTGER4, SLC2A6, NR4A1, HSP90B1, R3HDML, DAND5, ARID1A, PLA2G15, DNAJC3, SLC35A1, B4GALT7, ADH1C, SPARCL1, PSIP1, OR6K2, ARF1, PREP, HOXB9, KRTAP8-1,
OR6C1, RSL1D1, SLC12A9, KRTAP4-6, FCHSD1, SH3BGRL, DAGLA, NCOA7, LCN10, SLC25A25, FBXW5, SCAMP4, NASP, ANXA3, ZNF575, RUNX1T1, ANKRD20A2P, VAC14, SORBS1, FAM20B, POU6F2, MORC4, RFX4, TLR10, RBFOX2,
TIMP1, NWD1, SLC22A14, SERPINB2, VPS13A, SZRD1, SNAPC3, GDI2, PPP2R5B, POC1B, TVP23B, MYL1, PLPP2, RASEF, C8G, OR6P1, PRSS38, ARHGAP8, ZMYND8, CKM, SVEP1, PTK7, PTPRT, H2BW1, ACLY,
RND2, TBX3, CHRNB3, LIMS2, RAB3IL1, PPP4R2, DPY30, MON2, IGSF9B, HTR2C, PYURF, ETHE1, THOC7, PIGF, LILRA6, CTPS1, SEC14L1, ZFP2, CGA, SAP18, EGLN1, C1QTNF12, DGAT2, DNTT, DDX53,
GOLGA6L6, DMAC1, H4C3, RUSF1, UTY, CD276, FER, CACNB3, GALNT2, ESCO2, HACD4, CCDC102A, LINC02910, SPMIP10, PLPPR3, VDR, PPP1R26, APOL5, POLR2J2, C6orf47, ZNF592, THOP1, PBX1, CA12, CMPK2,
ZNF154, KCNA10, TTC16, PIK3R4, VPS26B, DEFB106B, TIGD1, HNRNPH1, SLC2A14, FCF1, EXOC3L1, NLRP2, ARSG, CCL23, USP17L1, SYT3, HCAR2, C18orf63, PGS1, PRKDC, DYRK2, ANAPC1, QPCTL, SHISA9, MTUS2,
QTMAN, RPL38, KLK7, STC2, PCDH19, PPM1E, MAML1, SLCO6A1, ST7, H3C2, MAK16, ZNF569, FAM204A, OR5B21, ENPEP, MGAT5B, YPEL5, PRR13, KCNA3, EMCN, FANCD2OS, BHLHE41, HBS1L, HMGXB4, COG7,
RAB5C, LOC101927572, ANKRD31, PLSCR2, RPS11, YY2, PAG1, OR4A15, AP3S2, GPX1, FAM13C, HGS, FPGT-TNNI3K, KLB, TMEM106C, TMEM234, CTAGE1, MICOS13, RNF139, ITK, FABP6, HCRTR1, RBP1, MFNG, METTL3,
PDE6G, ANP32D, ZFX, SNX31, ZBTB22, GNPDA1, TRPC4, CALML3, PIK3C2A, NR1I3, USP17L29, AQP5, UBAP1, TBX22, MAMSTR, NOVA2, OFD1, NDUFA11, ATP1A3, UBAP1L, MMP13, RBPJL, CST7, WDR91, PGGT1B,
IRAK3, HNF1A, EXD3, SEC31B, TSC22D3, RGSL1, TSPAN13, SLC25A31, SHE, EVX2, RPGRIP1, RSPH9, OMD, SFRP4, RNF2, CSPG5, DDX39A, TMEM106B, TNFRSF1A, TMEM87B, ASXL1, KCNIP4, TAF1C, LRRC3B, RPA4,
MTFR1, ATP5PB, CTSB, BRAT1, ACOT13, OR4N4, TC2N, ZBTB18, DCAF15, EXTL3, FERMT1, KCTD14, PAQR8, SLC30A5, SENP1, DUSP7, THAP8, NTM, PURB, FABP3, MYO1F, ATL2, SH3TC2, SLC2A7, UBXN8,
GRID1, GREB1L, CEBPA, PCCB, P2RY11, ZNF385B, TMEM171, SPTB, MAD1L1, TUFM, RYK, ATP6AP1, FGFBP2, TAF9B, ERCC3, NTF3, TMEM187, CCDC51, RPL37, MATN3, NCAM2, SELENOH, IFNAR1, AADACL3, NAF1,
GDI1, FAM47A, LRIG3

Cells: HuH-7 (Hepatoma Cell Line)
Setup: Virus Exposure, 14 Days, Virus: SARS-CoV-2 (Severe acute respiratory syndrome coronavirus 2) 0.1 MOI
Phenotype: response to virus
